# CCMQ

Organism: Homo sapiens
Source: Enrichr library LINCS L1000 Chem Pert Consensus Sigs
Set type: genes differentially expressed after treatment with a drug or compound
Resource: https://maayanlab.cloud/sigcom-lincs/#/Download

Up-regulated or higher (248):
JAM3, OLFM4, GTF3A, NDUFB1, PTN, SOX9, GOLGA8H, SERINC5, ZBTB18, ARHGAP15, CDCA4, COX7B, C1R, MSLN, TMEM45A, CTSV, CRYAB, SAMD4A, LAMC1, GPC3, CXCL14, FRZB, HSPB8, NSA2, FAM111A,
S100A2, DKK1, KLK11, SLC9A6, CXADR, MFAP4, LUM, CCNG1, SPINK5, INPP5F, MATN2, BMP2, FLG, SLPI, PUF60, GPM6B, FABP7, DEGS1, SCRIB, ME2, EPHA3, PRELP, KLF5, TIMM8B, DDX5,
S100A10, CD40, RAI2, WASHC4, EML1, NCAM1, SCNN1A, ANK2, TYRP1, GGCT, PLS3, IL2RG, CENPU, PJA1, PLN, MPZL2, SPARC, ATP5PD, DEFB1, LRRC17, CIDEA, RBM34, AP1S2, RUFY3, RRS1,
TUBGCP3, ASPN, KRT5, PGBD5, GREM1, CAVIN3, COL14A1, SERPINB5, CYP4B1, SPON1, ZFPM2, GNAS, SPINK1, CD200, PRMT2, GPM6A, CDH1, TUBB6, DAPK1, TNFRSF25, ATP5MG, FBLN1, CEACAM5, PRUNE2, MID1,
CLIC5, FDX1, NPTX2, KLK5, PELI1, TNFSF10, PAN2, TUBB2B, SPINK2, BTG3, LAMC2, BHLHE41, PLTP, CCNL2, CLTB, CTSK, ATP5F1E, PSMA7, TNFSF4, LAPTM4B, F2RL1, NRN1, MYH10, ITGA7, PDZK1IP1,
PTGDS, GEM, SPRR1B, BARD1, FABP5, PFDN4, NEMP1, JPT1, FLRT3, KRT6B, LY96, FAM162A, DNAJA3, KRT16, RPS4Y1, MICU2, IFI44L, TEX2, GULP1, PMEL, LCP1, SGK1, SLC35A5, MPHOSPH8, PKIA,
ITM2A, CCNF, NEFM, DSC1, EGR2, GTPBP8, PCP4, CAST, RRAGD, AQP3, MUC16, CDK4, GGH, HBB, ITGA6, TMEM230, SYNE2, SMAD1, BNC2, PBX3, SLC35F2, TENM3, NREP, MAT2B, HOPX,
AHNAK2, CADM1, PKP1, TPSAB1, CTSE, ARHGAP5, LAMA2, RNF128, GSN, SST, TPSB2, PPP2R5E, HIGD1A, TIGAR, COL11A1, GAP43, SCG2, KRT14, KPNA2, KLK7, LRRN3, G3BP1, POLE2, KLK8, COL6A1,
OGN, MOXD1, COL9A3, SFRP4, OAZ1, DUT, IL13RA2, DSG1, RPS17, LSM5, GJA1, ISOC1, KCTD12, TG, ATP2B4, LCN2, BEX3, KLK10, ZC2HC1A, CALML3, NR2F2, CCDC47, KRT1, TPPP3, COX7C,
CREBL2, DPYSL3, QPCT, GNAI1, ID1, CHODL, ATG3, IFI27, ID4, NUP85, KRT2, LY6D, DIAPH2, MLLT3, SLURP1, IKBKE, MAST4, SC5D, VWA5A, FGL2, JCHAIN, EGR3, GLRX3

Down-regulated or lower (244):
DHRS3, CA12, TRIM16, SERP1, FABP4, BAALC, ARHGEF2, GRINA, NFATC3, AMPD2, CPT1A, MYO6, SF3A2, FBP1, KDELR1, SLC6A1, CAB39, MBOAT7, CPS1, EPB41L1, SRGN, SELENBP1, CADPS2, NRXN2, AZGP1,
PLAC8, P2RX5, CXCL8, KMO, LRIF1, TPM4, CNOT4, RFX5, EIF5, ALCAM, SND1, WNT5A, MT1F, ANPEP, ALDH3A1, MT1H, MT1E, TGM2, CXCL1, SLC2A10, IL1R1, VTCN1, CYP4F3, ALDH1A1, SLC22A4,
ZBTB38, PRAME, SRC, CLIP2, CLU, KRT7, CYP1B1, VASP, B4GALT5, SIDT1, KLHL24, CYP2C8, TGFB1, ABCG1, CDK14, FASN, SIAH2, ATP2A3, CDC42SE1, S100A12, TPD52, COLEC12, KRT18, BEX1, EPN2,
TRIP13, SLC39A8, BLNK, TFPI, TOM1L1, BCL2L1, MT1M, SIX2, PTPN4, CREM, VPS51, SH3BP4, OSER1, RELA, GSTA1, CD69, FOSL2, IFI30, AGR2, TFR2, PHLDA1, ANO1, AP2B1, CDC20, TULP4,
VEGFA, PTGS2, AKR1C1, ALDH1A2, GCLM, ETNPPL, CD74, SYNM, SLC39A14, AKR1C3, HERPUD1, EREG, WIF1, ENG, TRIB3, PTGIS, CASC3, RHOB, BAG3, IGFBP4, FAM3C, EFHD1, PEA15, SLC35B1, G6PD,
NUCB1, PHLPP1, CCR1, CCDC86, FOXA1, VWF, DDIT4, NTS, IGFBP1, RNF103, POMZP3, RLF, STXBP2, SLC25A13, POLR2A, CEACAM6, MAP3K8, GADD45B, MINK1, EEF1A2, PITX1, STK39, ACSM3, PAX5, SKAP2,
UAP1, BRD3OS, CCL5, SEZ6L2, FTH1, PIP5K1B, COL4A5, CD19, PHACTR1, ARNT2, GNE, SLC24A3, STEAP1, HMOX1, SLC1A1, PLSCR3, SLC35A3, LOXL2, SEC16A, MACROD1, CTSZ, NEBL, ABCF1, CES2, OPN3,
HDGF, SLC39A6, AXL, TDO2, GCLC, SLC6A8, IER5, CST3, TPD52L1, CAMK2N1, RRBP1, EIF4G1, TXNL4B, PBX1, KYNU, BTG2, SCGB2A2, TBC1D9, PRPF8, MRPS2, HMGCS2, POR, JAK1, ITGA5, CNTNAP2,
CD59, KLHDC10, SLCO1B3, EIF2AK1, STATH, GALNT10, SLC7A11, IFRD1, MLF1, CA2, AKR1C2, MED24, GLUD1, NQO1, MAP7, FBN2, GZMB, ERBB4, DHRS9, COTL1, MS4A1, PROM1, DNAJB9, SLC38A1, TIMP3,
NKX3-1, ITCH, AGRN, EFHD2, ZNF395, AMIGO2, KRT19, FGFR4, BCL3, CERS2, CPD, PLIN2, MLPH, DUSP5, RAPGEF4, DIPK1A, CCDC88A, CSNK1D, SNRNP200
